Set: Mouse tumor 551 days vs 736 days GSE66414 aging:148
Species: Mus musculus
Database: Enrichr library Aging Perturbations from GEO
Study: GSE66414
Set type: genes differentially expressed between older and younger samples
Resource: http://www.ncbi.nlm.nih.gov/geo/

Up-regulated or higher (301):
2310022B05Rik, 2810025M15Rik, 4930453N24Rik, Acta1, Actb, Actr1a, Adissp, Agrn, Akap8l, Alad, Alas1, Alox5ap, Anapc5, Antkmt, Anxa2, Anxa3, Anxa5, Ap1b1, Apaf1, Apeh, Aplp2, Appl2, Arg1, Arhgef11, Arhgef3,
Arln, Atox1, Atp5mc3, B3GNT1, Bag1, Bgn, Bicral, Bnip3l, Brms1, Btg1, Camta2, Cbr2, Cd81, Cd9, Cdk5rap3, Cdt1, Ces1d, Chchd1, Ckb, Cldn5, Cmtr1, Col6a1, Cope, Cox4i1, Cox6a1,
Coxfa4l3, Cpe, Csnk2a2, Csrp2, Cstb, Cyba, Cyp2f2, Ddx39b, Degs1, Dnajb1, Dnttip1, Dok3, Eef1a1, Efemp2, Eif2a, Eif3d, Eif3i, Emp2, Emp3, Erp29, Esam, F2r, Fah, Fam53a, Fbxo6,
Fbxw5, Fhod1, Fibp, Fntb, Fth1, Gab1, Gak, Gapdh, Gars1, Gfus, Ggnbp2, Gja1, Glg1, Gnl1, Gnptg, Gpc1, Gpi1, Gpx3, Grina, Grn, Gstp1, Gtpbp2, Guk1, H19, H2-D1,
H2ac19, H2ac20, H2az1, H2bc7, H2bc9, H4c1, Hdgf, Hdgfl2, Higd2a, HIST1H2AP, Hp1bp3, Hsf1, Hspb6, Hyal2, Ier3ip1, Inafm2, Inmt, Isy1, Bri3, Jmjd6, Jpt1, Kcnab2, Kdelr3, Kif22, Klhdc10,
Lasp1, Ldb1, Ldha, Lemd2, Lgals1, Lgals3, Llgl1, Lrp10, Lsm4, Lypla2, Mast3, Mfge8, Mgp, Mgrn1, Mgst3, Mien1, Mif, Mindy1, Mmp3, Mrpl17, Mrpl27, Mrpl28, Mrps17, Mrps24, Mrps34,
Msh6, Mt1, Mvb12a, Myo9b, Ndfip1, Niban2, Nme1, Nmt1, Nrdc, Nrm, Nsmce1, Nup205, Oat, Osbpl9, Papss1, Park7, Parl, Pdlim1, Pex39, Pfdn5, Pgp, Phactr4, Phc2, Plk1, Plk3,
Plod3, Plp2, Pnpla2, Pold1, Polr2l, Polrmt, Pomp, Ppia, Ppic, Ppme1, Ppp1r18, Prkacb, Prmt2, Prnp, Prr13, Pskh1, Psma2, Psmc4, Ptk2, Pttg1ip, Pwwp3a, Rab31, Ramp2, Rdh11, Rgcc,
Rhbdf1, Rnpepl1, Rpl10a, Rpl22, Rpl23, Rpl24, Rpl29, Rpl3, Rpl32, Rpl34, Rpl35, Rpl36al, Rpl37, Rpl38, Rpl41, Rpl9, Rplp1, Rpn2, Rps12, Rps13, Rps14, Rps15, Rps16, Rps19, Rps26,
Rps29, Rps3, Rps7, Rps8, Rragc, Rtl8a, Sap30, Sbf1, Scara3, Scarf2, Scgb1a1, Selenof, Serinc3, Serpinf1, Sftpc, Sftpd, Sgpp1, Sh3bgrl3, Sif1, Sin3a, Slc25a28, Slc25a5, Slc2a1, Slc4a1, Slx4,
Smad3, Smn1, Sox9, Sppl2b, Ssr4, Ssu72, Suds3, Supt6, Syvn1, Szrd1, Tab2, Taldo1, Tbca, Tbk1, Tdrd7, Tfrc, Thbs2, Tmbim4, Tmbim6, Tmem147, Tmem200b, Tmem50a, Tpd52, Tpi1, Triobp,
Tsc2, Tspan14, Tubb5, Txnip, Uaca, Ubap2, Ube2l3, Ube2o, Ubl5, Urod, Use1, Utp11, Vasn, Vps28, Vps37b, Washc4, Wbp1l, Wbp2, Wfdc2, Xbp1, Xpot, Zcchc24, Zdhhc4, Zfand2a, Zfyve21,
Zyx

Down-regulated or lower (299):
Aamp, Acaa1a, Acly, Adipor1, Aebp1, Ahsa1, Aldh2, Alyref, Ank, Apoe, Aprt, Areg, Arf6, Arglu1, Arhgdib, Arpc1b, Arpc2, Arpc3, Atf6b, Atic, Atp2b1, Atp5f1b, Atp5f1d, Atp6ap1, Bag3,
Bax, Brd3, Bst2, C1qa, C1qb, C1qbp, C1qc, Calm3, Calu, Capns1, Casc3, Cavin1, Cavin2, Ccdc85b, Ccl2, Ccl7, Ccl9, Ccnd1, Ccnd2, Ccng1, Cct4, Cd47, Cd63, Cdk16, Cdkn1a,
Cdv3, Cebpb, Chmp4b, Clec2d, Clic1, Col4a1, Commd3, Cops2, Cops9, Cox5a, Cox6c, Coxfa4, Csde1, Csrp1, Cxcl1, Cyb5b, Dazap2, Dcn, Ddb1, Ddit4, Dnajc7, Dpysl3, Eef1b2, Eef1g, Eef2,
Egr1, Eif1, Eif2b5, Eif2s3x, Eif4a1, Eif4ebp1, Eif4g1, Eif5, Eif5a, Elavl1, Eno1, Erh, Ext1, F13a1, Fam120a, Fcer1g, Fkbp4, Fos, Fscn1, Ftl1, Gabarap, Ganab, Gar1, Ggta1, Glipr1,
Glrx, Glrx5, Gm12816, Gnai2, Gnb2, Gpx1, H1f2, H2ac10, H2ac12, H2ac13, H2ac15, H2ac21, H2ac22, H3c13, Hba-a1, Hbb-bs, Hbb-bt, Hexa, Hmga1, Hmgb2, Hnrnph1, Hnrnpl, Hnrnpm, Hsp90b1, Hspa8,
Hspa9, Hspd1, Htra1, Ier3, Ifi27, Igfbp4, Il33, Itm2b, Itpripl2, Junb, Khdrbs1, Klf6, Lamtor4, Laptm4a, Laptm5, Lipa, Lmna, Lmnb1, Lrig1, Ly6e, Man2a1, Mapkapk2, Metrn, Morf4l2, Mrc1,
mt-Atp6, mt-Co2, mt-Nd1, mt-Nd4, Myadm, Myl6, Nav1, Ndufa12, Nfkbia, Nme2, Nop58, Npm3, Npm3-ps1, Nsa2, Nudt4, Odc1, Oxct1, Pa2g4, Pabpc1, Pabpn1, Pcbp1, Pcbp2, Pdap1, Pdia3, Pfdn2,
Pfn1, Phlda1, Phlda3, Pim3, Pkm, Plekha2, Plxnb2, Ppib, Ppid, Ppp1r14b, Ppp2ca, Ppp3r1, Prdx1, Prelid3b, Prkg2, Prmt1, Prrc2a, Psat1, Psma4, Psmb4, Psmd1, Psmd13, Psmd4, Psme1, Psme3,
Ptn, Rab5c, Rab5if, Rab8a, Ralbp1, Raly, Rasa1, Rbms1, Rhob, Rhox5, Rn18s, Rnf187, Rp9, Rpl13a, Rpl18, Rpl18a, Rpl19, Rpl27, Rpl28, Rpl31, Rpl36a, Rplp2, Rps10, Rps11, Rps12-ps24,
Rps21, Rps25, Rps27l, Rps4x, Rps5, Rps6, Rps9, Rtcb, Rtn3, S100a10, S100a11, S100a6, Sec61g, Sem1, Septin11, Serbp1, Serinc1, Serpinh1, Spp1, Slc25a39, Slc35b1, Slc35e3, Smarcd2, Sms-ps, Snrpd3,
Snrpf, Socs3, Sod2, Spcs1, Spop, Srm, Srr, Srsf2, Srsf5, Srsf9, Stip1, Strap, Tagln2, Tax1bp1, Tcp1, Tenm4, Tle5, Tmed9, Tmsb10, Tmsb4x, Tnpo3, Tomm6, Tpm1, Tpm4, Trim8,
Trio, Tuba1b, Tubb4b, Tubb6, Ubb, Ubb-ps, Ubg, Uba52, Ubl3, Ubxn1, Unc5b, Uqcrc1, Uqcrh, Vcp, Vti1b, Ybx1, Ykt6, Ywhab, Ywhag, Zbtb35, Zeb1os1, Zfas1, Zfp91, Zmat3
